# 3d NFZ

Organism: Rattus norvegicus
Source: Enrichr library TG GATES 2020
Set type: genes differentially expressed in rat or human cells and tissues after a compound
Resource: https://toxico.nibiohn.go.jp/english/

Genes (122):
- Bub1 (BUB1 mitotic checkpoint serine/threonine kinase)
- Slc6a6 (solute carrier family 6 member 6)
- Cks2 (CDC28 protein kinase regulatory subunit 2)
- Scrn1 (secernin 1)
- Col1a2 (collagen type I alpha 2 chain)
- Neu2 (neuraminidase 2)
- Npas2 (neuronal PAS domain protein 2)
- Kif20b (kinesin family member 20B)
- Cyfip2 (cytoplasmic FMR1 interacting protein 2)
- Slc17a3 (solute carrier family 17 member 3)
- Fhip2a (FHF complex subunit HOOK interacting protein 2A)
- Adh7 (alcohol dehydrogenase 7 (class IV), mu or sigma polypeptide)
- Tacc3 (transforming, acidic coiled-coil containing protein 3)
- Tnfrsf9 (TNF receptor superfamily member 9)
- Hsdl2 (hydroxysteroid dehydrogenase like 2)
- Cryl1 (crystallin, lambda 1)
- Reep6 (receptor accessory protein 6)
- Zfp189 (zinc finger protein 189)
- Tkfc (triokinase and FMN cyclase)
- Racgap1 (Rac GTPase-activating protein 1)
- Cbr4 (carbonyl reductase 4)
- Gsta3 (glutathione S-transferase alpha 3)
- Gstt3 (glutathione S-transferase, theta 3)
- Ampd2 (adenosine monophosphate deaminase 2)
- Mcrip2 (MAPK regulated co-repressor interacting protein 2)
- S100a9 (S100 calcium binding protein A9)
- Mgst2 (microsomal glutathione S-transferase 2)
- Rhbdf1 (rhomboid 5 homolog 1)
- Tram1 (translocation associated membrane protein 1)
- Hmmr (hyaluronan-mediated motility receptor)
- Inmt (indolethylamine N-methyltransferase)
- Avpr1a (arginine vasopressin receptor 1A)
- Psat1 (phosphoserine aminotransferase 1)
- Aldh1a1 (aldehyde dehydrogenase 1 family, member A1)
- Abcc3 (ATP binding cassette subfamily C member 3)
- Alas2 (5'-aminolevulinate synthase 2)
- Tusc3 (tumor suppressor candidate 3)
- Hbb-b1 (hemoglobin, beta adult major chain)
- Ccnb2 (cyclin B2)
- Slco1a6 (solute carrier organic anion transporter family, member 1a6)
- Acot4 (acyl-CoA thioesterase 4)
- Map4k4 (mitogen-activated protein kinase kinase kinase kinase 4)
- Ccna2 (cyclin A2)
- Sdf2l1 (stromal cell-derived factor 2-like 1)
- Prc1 (protein regulator of cytokinesis 1)
- Nqo1 (NAD(P)H quinone dehydrogenase 1)
- Lox (lysyl oxidase)
- Cdk1 (cyclin-dependent kinase 1)
- Crem (cAMP responsive element modulator)
- LOC100912202 (uncharacterized LOC100912202)
- Pklr (pyruvate kinase L/R)
- Gstm4 (glutathione S-transferase mu 4)
- RT1-CE5 (RT1 class I, locus CE5)
- Adh1c (alcohol dehydrogenase 1C (class I), gamma polypeptide)
- Dab1 (DAB adaptor protein 1)
- Wdr18 (WD repeat domain 18)
- Cdca3 (cell division cycle associated 3)
- Obp3 (alpha-2u globulin PGCL4)
- Cenpf (centromere protein F)
- Iqgap3 (IQ motif containing GTPase activating protein 3)
- Mup4l1 (major urinary protein 4 like 1)
- Gstp1 (glutathione S-transferase pi 1)
- Crat (carnitine O-acetyltransferase)
- RPS4L
- Aurka (aurora kinase A)
- Wsb1 (WD repeat and SOCS box-containing 1)
- Ugdh (UDP-glucose 6-dehydrogenase)
- Abcb1a (ATP binding cassette subfamily B member 1A)
- Kif20a (kinesin family member 20A)
- Crebl2 (cAMP responsive element binding protein-like 2)
- Slc25a25 (solute carrier family 25 member 25)
- Ube2c (ubiquitin-conjugating enzyme E2C)
- Pde4b (phosphodiesterase 4B)
- Ect2 (epithelial cell transforming 2)
- Ccnb1 (cyclin B1)
- Ghrl (ghrelin and obestatin prepropeptide)
- Psma7 (proteasome 20S subunit alpha 7)
- Ech1 (enoyl-CoA hydratase 1)
- Ugt2b34l1 (UDP glucuronosyltransferase 2 family, polypeptide B34 like 1)
- GM28035
- MUP8
- Pdia5 (protein disulfide isomerase family A, member 5)
- St8sia1 (ST8 alpha-N-acetyl-neuraminide alpha-2,8-sialyltransferase 1)
- Nuf2 (NUF2 component of NDC80 kinetochore complex)
- Dap (death-associated protein)
- Cdh17 (cadherin 17)
- ALDR5
- Akr7a3 (aldo-keto reductase family 7 member A3)
- Cxcl14 (C-X-C motif chemokine ligand 14)
- Ptgr1 (prostaglandin reductase 1)
- Fabp5 (fatty acid binding protein 5)
- Decr1 (2,4-dienoyl-CoA reductase 1)
- Gclc (glutamate-cysteine ligase, catalytic subunit)
- Gsr (glutathione-disulfide reductase)
- Knstrn (kinetochore-localized astrin/SPAG5 binding protein)
- Scpep1 (serine carboxypeptidase 1)
- Cdc20 (cell division cycle 20)
- Scd (stearoyl-CoA desaturase)
- Ephx1 (epoxide hydrolase 1)
- Adh4 (alcohol dehydrogenase 4 (class II), pi polypeptide)
- Asb3 (ankyrin repeat and SOCS box-containing 3)
- Tmem79 (transmembrane protein 79)
- Prim1 (DNA primase subunit 1)
- Dimt1 (DIM1 rRNA methyltransferase and ribosome maturation factor)
- Aqp7 (aquaporin 7)
- Gatm (glycine amidinotransferase)
- Tubb6 (tubulin, beta 6 class V)
- Dynlt3 (dynein light chain Tctex-type 3)
- Cdkn3 (cyclin-dependent kinase inhibitor 3)
- Vnn1 (vanin 1)
- Isg20 (interferon stimulated exonuclease gene 20)
- Tsc22d3 (TSC22 domain family, member 3)
- GM4961
- Hyls1 (HYLS1, centriolar and ciliogenesis associated)
- Popdc2 (popeye domain cAMP effector 2)
- Ugt2b7 (UDP glucuronosyltransferase family 2 member B7)
- Alox15 (arachidonate 15-lipoxygenase)
- Cdc25b (cell division cycle 25B)
- Mki67 (marker of proliferation Ki-67)
- Tmem140 (transmembrane protein 140)
- Adam7 (ADAM metallopeptidase domain 7)
- Stambpl1 (STAM binding protein-like 1)
